Set: Injured Nerves Days Post-Injury GSE106927 1
Species: Mus musculus
Database: Enrichr library RNAseq Automatic GEO Signatures Mouse
Study: GSE106927
Set type: genes differentially expressed between conditions of a GEO RNA-seq study

Up-regulated or higher (250):
Bmf Cyria Sirpd Ptprc Hopx Rarg Zfp217 Arrb1 Rap1gap2 Traf3ip3 Rab36 Pdlim1 Stk26 Zfyve9 Adamdec1 Il6ra Abcd1 E2f2 Pcnx1 Sema4d Sh2d3c Gm12258 Tmpo Coro1a Nod1
Csf3r Hps3 Niban1 Cyp2ab1 Tln1 Myo1f Gm15931 Ptpn6 Pygo2 Prkcd Cd177 Abca7 Hmgb1-ps8 Mbp Gpld1 Svil Gm13812 Napsa Pag1 Foxk1 Stk24 Zfp119a Arhgef18 Abcd2 Pglyrp1
Plekhg1 Klra2 Eno3 Stk38 Il12rb2 Zfp710 Naip6 Nfe2 Sorl1 Hba-a1 Lilra6 S1pr5 Ly6a2 Arhgap27 Nedd9 Tmc8 Sash3 Nin AC182748.2 Ikbkb Celsr3 Slc35c1 Cd244a 9930111J21Rik1 Stard5
Zbtb7b Adgre4 Zfp646 Ganc Rasa3 Cd300lg Scarb1 Cd300e Dock5 Rab27a Asap1 Ldlr Phaf1 Alkbh4 Tnfaip8l2 Klf3 Cblb Nat8l Il31ra St3gal4 Smpdl3b S1pr4 Ccnd3 Fam111a Rnf144a
Gsr Bin2 Cdk2ap2 Ptgir Arhgef37 Mcmbp Msrb1 Rspo1 Fry Tmcc1 Fgr Cds2 Nr2c2 Txnl4b Slc22a15 Bri3bp Cdc42ep3 Spata13 Atg4d Mgst1 Slc12a2 Itgb7 Tmt1a Ccm2 Ceacam1
Arhgef1 Idh1 Rassf5 Pitpnm1 H3c6 Ly6c2 Itfg2 Cyp4f16 Abcc5 Abtb1 Gpr18 Ptk2b Dok3 Hp Kif21b Tmem71 Dclre1b Drap1 Adgre5 Mtus1 Ksr1 Gm38317 Themis2 Xpc Rps6ka1
Atp2a3 Cybb Pdcd11 Nfam1 Tiam2 Ace Clec2i Dna2 Pot1b Hsd11b1 C3 Vnn3 Flna Cyfip2 Rasgrp2 Eif2ak1 Kctd20 Klf13 Lyst I830077J02Rik Epha4 Map3k5 Aars2 Ccdc88c Gad1-ps
Sort1 Spn Itgal Tifab Slc44a2 6430548M08Rik Zc3h12d Stat5b Bysl Plod3 Itga4 Krt80 Phospho1 Gm13810 Nxpe4 Mob3a Gngt2 Sirpb1b Pdik1l Gvin3 Sell Il16 Tmem26 Pygl Rasgrp4
Fut4 Ccpg1 Ccdc125 Pik3cd Ldlrad3 Pi16 Il17ra Ptpro Nadk G6pdx Rara Ssh2 Hbb-bt Gpr141 Atp1a3 Treml4 Pik3r6 Arhgap26 Serpinb10 Rab3d Mocs1 Pbx1 Sephs2 Fmnl1 Hbb-bs
Lrrk2 Nhsl2 Grk3 Lsp1 L1cam Ctdspl Pou2f2 Herc4 Ripor2 Gm10384 Rras Stk10 Usp3 Add3 Calhm2 Akap13 Flot2 Ttc7 Igsf6 Camkk2 Hba-a2 Dipk1a Lpcat4 Bmx Mmp8

Down-regulated or lower (250):
Tbc1d4 Ctsl Ralgds Gnl3 Tfrc Nr4a2 Nfkbiz Gdf3 Itgb5 Lhfpl2 Psd3 Blnk Zfp36l1 Adgrg6 Rab3il1 Cd14 Sdc4 Nrp1 Dhrs3 Slco2b1 Tmem86a Fosl2 Mcoln2 Tnip3 Fcgrt
Gadd45b 2510009E07Rik Zfp703 Mxd1 Slc37a2 Tnf Lmna Tanc2 Irs2 Mertk Clec4d Mgl2 Septin8 Ednrb Folr2 Tasl2 Plin2 Arhgap10 Myo1e Tnfaip3 Gpnmb P2ry12 Grn Hpgds Ccl4
Maf Bcl2a1b Itga9 Ahnak2 Gab1 Ifrd1 Cxcl10 Gclm Cmklr1 Ndel1 Rbpj Mdfic Ppp1r15a Ets2 Impact Sash1 Trem2 Tgif1 Hmgn1 Lilrb4b Entpd1 Reps2 Tspan3 Gatm Thap6
Crtap Cdkn1a Atf3 Gna12 Atf4 Slamf9 Slamf7 Fth1 Mafb Cstb Spire1 Chka Pea15a Wwp1 Gla Rabgef1 Palld Clcn5 Pdgfc Vegfa Marcksl1 Cd36 Il1r2 Hmox1 Cd109
Basp1 Slc40a1 Abcc3 Sh3pxd2b Il6 Fads1 Nfkbid Epb41l1 Arhgap19 Cxcl16 Cttnbp2nl Apoe Etv5 Fscn1 Pfkfb3 Rab11fip5 Snx5 Fcna Enpp1 Ccr5 Slc41a2 Frmd4b Anpep Lgmn Rgs1
Nr4a3 Tnfsf9 Rhoc Cd164 Dip2c Egr1 Slc3a2 Sdc1 Sqstm1 Il10 Ptgs2 Fcrl2 Nacc2 Tns1 Socs3 Fosb Arhgap18 Prune2 Igf2r Iigp1 Arl5b Nedd4 Chst11 Fnbp1l Il1b
Cxcl2 Gpr171 Mapk6 Zfand2a Actn1 Egr2 Ctsd Ophn1 Ctsb Cd163 Tmcc3 Lpl Rnf150 Hivep2 C5ar1 Dpp7 B4galt6 Dab2 Mitf Cd63 Serpinb6a Pvr H2-Eb1 Axl Ccl3
Plk2 Gdpd1 Skil Timp2 Rai14 Tmem132a Errfi1 Stab1 Mrc1 Flrt2 Fblim1 Osm Lrp12 Ptafr Rab7b Selenop Crem Tspan4 Ccl8 Etv1 Csrnp1 Serpinb8 Vat1 Itsn1 Baiap2
Emp1 Pltp Slc20a1 Ier3 Slc25a10 Csrp1 Pld3 Rgl1 Snx24 Cdk6 Got1 Peak1 Copz2 Klrb1b Adam8 Armcx3 Tob1 C1qb C1qa Scamp5 Cd83 Igfbp4 Mmp19 Abca1 Fabp5
Thbs1 Ccrl2 Ms4a7 Tlr2 Ninj1 Cd86 Clic4 Rasgef1b Clec4n Il1rn Nfkbia Plxdc2 Nrp2 Sbf2 Gns C3ar1 Cav1 Mtss1 Ptgs1 Sfmbt1 Gas6 Itga6 C1qc Snx8 Cd72
